Gene list: BRD-K21773564_-666_A375_6.0_h_10.0_um
Species: Homo sapiens
Database: Harmonizome dataset LINCS L1000 CMAP Signatures of Differentially Expressed Genes for Small Molecules
Set type: small molecule perturbation
Association: gene-small molecule associations by differential expression of gene following small molecule perturbation
Measurement: gene expression by L1000 assay

Increased expression (63):
- 1060P11.3
- ADAMTS1 (ADAM metallopeptidase with thrombospondin type 1 motif 1)
- ATF3 (activating transcription factor 3)
- BAG3 (BAG cochaperone 3)
- BTG2 (BTG anti-proliferation factor 2)
- C1orf54 (chromosome 1 open reading frame 54)
- CCL20 (C-C motif chemokine ligand 20)
- CDKN1A (cyclin dependent kinase inhibitor 1A)
- CHI3L1 (chitinase 3 like 1)
- CTH (cystathionine gamma-lyase)
- CXCL2 (C-X-C motif chemokine ligand 2)
- CXCL8 (C-X-C motif chemokine ligand 8)
- DDIT3 (DNA damage inducible transcript 3)
- DDIT4 (DNA damage inducible transcript 4)
- DENND1B (DENN domain containing 1B)
- DNAJB1 (DnaJ heat shock protein family (Hsp40) member B1)
- DNAJB4 (DnaJ heat shock protein family (Hsp40) member B4)
- DNAJB9 (DnaJ heat shock protein family (Hsp40) member B9)
- DUSP1 (dual specificity phosphatase 1)
- EGR1 (early growth response 1)
- FBXL14 (F-box and leucine rich repeat protein 14)
- FEZ1 (fasciculation and elongation protein zeta 1)
- FOS (Fos proto-oncogene, AP-1 transcription factor subunit)
- FOSB (FosB proto-oncogene, AP-1 transcription factor subunit)
- GABARAPL1 (GABA type A receptor associated protein like 1)
- GADD45B (growth arrest and DNA damage inducible beta)
- GEM (GTP binding protein overexpressed in skeletal muscle)
- GRAMD2B (GRAM domain containing 2B)
- HERPUD1 (homocysteine inducible ER protein with ubiquitin like domain 1)
- HMOX1 (heme oxygenase 1)
- HSPA1A (heat shock protein family A (Hsp70) member 1A)
- HSPA6 (heat shock protein family A (Hsp70) member 6)
- HSPH1 (heat shock protein family H (Hsp110) member 1)
- IER5 (immediate early response 5)
- IFRD1 (interferon related developmental regulator 1)
- IL6 (interleukin 6)
- INSIG1 (insulin induced gene 1)
- JCHAIN (joining chain of multimeric IgA and IgM)
- JUN (Jun proto-oncogene, AP-1 transcription factor subunit)
- JUNB (JunB proto-oncogene, AP-1 transcription factor subunit)
- KLF4 (KLF transcription factor 4)
- MAOB (monoamine oxidase B)
- MMP1 (matrix metallopeptidase 1)
- MT1M (metallothionein 1M)
- NFIL3 (nuclear factor, interleukin 3 regulated)
- NFKBIA (NFKB inhibitor alpha)
- NR4A1 (nuclear receptor subfamily 4 group A member 1)
- NR4A2 (nuclear receptor subfamily 4 group A member 2)
- ODC1 (ornithine decarboxylase 1)
- PLK2 (polo like kinase 2)
- PMAIP1 (phorbol-12-myristate-13-acetate-induced protein 1)
- RGS2 (regulator of G protein signaling 2)
- SLC2A3 (solute carrier family 2 member 3)
- SLC38A2 (solute carrier family 38 member 2)
- SPINK1 (serine peptidase inhibitor Kazal type 1)
- STK38L (serine/threonine kinase 38 like)
- TCIM (transcriptional and immune response regulator)
- TNFAIP3 (TNF alpha induced protein 3)
- TOB1 (transducer of ERBB2, 1)
- TSPYL2 (TSPY like 2)
- WIPI1 (WD repeat domain, phosphoinositide interacting 1)
- XBP1 (X-box binding protein 1)
- ZFP36 (ZFP36 zinc finger CCCH-type)

Decreased expression (27):
CD99, TUBB, LAPTM4B, RRS1, SERPINB9, CCNF, CDCA4, ALCAM, SPTBN1, LYZ, TFF1, FSTL1, CCND1, ENO1, SPRR1A, CD24, TM4SF1, MARCKS, SRC, DAPK1, TNS3, CEACAM5, IFITM3, KRT4, CLU,
SET, PSPH
